RBM25 (DataSet_02_166)
Homo sapiens, KnockTF

Method: differential expression after knockdown or knockout of a transcription factor or cofactor; direction is not given

Most changed genes, in the source's order (500):
PDGFRB, AOX1, CATSPERB, FBN3, SNORD22, SCN5A, DGKG, PYROXD2, ZNF385D, ELAVL3, NLRC5, SLFN13, ABCC3, SH3D19, TBC1D10C, FGFR1, ERMN, LAMA2, APOC2, MSR1, SLC4A11, TNS3, NECAB1, CYP2U1, TIE1,
DOCK5, BDH1, ZNF334, VCAN, GGT5, DIP2C, TGFB1I1, KCNAB3, NOTCH3, CPA4, ATP6V1C2, LTF, ADAMTSL3, LRRN3, PMFBP1, F2RL1, PLVAP, LARGE1, MTTP, PRDM6, HOMER2, NPAS2, MFAP3L, TMEM59L, CDHR2,
CLMN, TMC4, GLI1, LIPC, TNFRSF10C, C1orf56, PAG1, GALNT3, CPNE5, MDGA1, LDHD, CCDC110, SLC6A2, MMP23B, COL20A1, DNAH6, TBC1D30, EML5, PLN, TTLL11, YBX2, KCNA7, SH3BP4, ANO3, LPAR6,
PDLIM3, ANGPTL4, ZNF843, HIC1, BTLA, ZNF682, COLQ, LOC100134368, PDE6B, CD70, ARHGEF37, NPR3, DISP2, TNFRSF11A, VASH2, BOLA1, TMEM105, PDZD7, CRYBA4, KRT222, MYT1, LRFN3, RPGRIP1, LOC100132215, HLX,
BEGAIN, MIA, TPRN, POLN, SEMA3C, FAAH, LTBP2, ETS1, TMPRSS13, NLRP4, SH2B2, MINAR1, TULP2, TMOD4, GUCY1B2, ENKUR, PRSS36, ROS1, MLC1, SCNN1A, SLC4A9, MMP13, LGSN, MEGF11, CALML6,
CACNB4, IDO2, NPFF, CADPS2, IGDCC4, TBC1D26, FOLR2, GTF2IRD2, FUT3, GCNT1, GRAMD1B, PPP1R3F, VASH1, GBP1, DSG3, NACAD, ALPK3, EXD1, KIF19, SLC24A2, SLC23A3, KLRC3, SPOCD1, POPDC2, NRXN2,
HAPLN2, CXorf58, CLDN4, NCR1, LOC100268168, ARHGEF17, PLCD4, LAMB4, FREM1, S1PR1, CHN1, VNN2, PARP8, JAML, UNC5C, CNIH3, OCA2, ATP10D, TDRD9, C16orf86, RNF125, RASSF8, BAIAP2L2, KCP, NIBAN3,
SIRPA, SLC12A8, GEM, SCNN1D, TPRXL, TMEM207, CDKL1, TBC1D3C, PKHD1L1, AQP7, PRSS30P, GBA3, SLC4A8, MYBPC2, SPOCK2, AMOT, KCNC1, FAIM2, STRA6, CATSPERT, PLXDC1, FZD6, HEG1, SPACDR, HRH1,
CFHR1, FES, VWA1, PRR5L, UBE2C, GDAP1, SLC16A3, ZNHIT2, TTC23L, ABCB1, GLRA3, ATP1A2, TRNP1, C5AR1, TRPV5, LOXL1, SDS, PLXNC1, MGAT5B, NAALADL1, FOXD3, PLAAT1, TMED6, TNS4, CMTM7,
CHRFAM7A, KCNK6, HMX2, CEACAM22P, SNORA24, TTC22, TG, MYLK, VIPR1, TEK, EDA2R, MTUS2, SORL1, CXCL16, CCDC149, PCDHGA7, MGAT4A, SLC2A9, ITGA10, TRIM15, PRKCE, COXFA4L2, PRR19, TCL1A, NRP1,
CRISPLD2, TRIM67, FCGR1A, NUAK2, TBC1D16, SLC4A5, ITGAX, ABCA10, DNAJC5G, SUGT1P3, TSPAN32, MRO, HGD, GABRA2, TMEM171, EEPD1, PLSCR2, SMPD3, HUS1B, AP1M2, SLAMF9, FCER1G, CDK14, PLPP3, ARAP2,
PGM1, HSD17B14, RAPGEF4, UPB1, APOBEC3H, MAN1C1, OGFRL1, PRKCG, PDE6A, LRP4, ZFHX2, IL10, FRAS1, NECTIN4, RGS18, GPR153, DISC1, EBF1, TSPAN5, PYGO1, SOX7, SLC22A13, ADIPOQ, SLC35F3, THSD4,
ADAM32, IGFL4, MBLAC1, DBIL5P, PRAG1, RTKN, KCTD19, OR4F21, TMEM88, MYO3B, MUC20, GABBR2, ALB, KLHDC1, EIF4EBP3, IFI16, MYH7B, FMN1, CARMIL3, PPP4R4, LY96, MCC, MATN1, BCL2A1, SMAD1,
RPS6KA2, C1QTNF12, CAPN5, RABL2B, CDH7, TLR1, PLA2G2C, SIRPB2, SPHK2, RRAGD, MYG1, ATP8A1, SNORC, DPYD, RPH3A, ITIH3, TRIM46, CASP4, SIGLEC6, HPX, ISG20, MAP6D1, KREMEN2, SULT1A2, GDF9,
RAD21L1, KCNQ5, KISS1R, RGS16, CCDC157, COL21A1, CUZD1, TIMP2, AMPD1, HEY2, HHIPL2, WDR72, HLA-DPA1, CEBPA, TMEM200B, OTOAP1, ACOXL, CDRT4, LY86-AS1, EML6, RPH3AL, GPR19, CD4, FBXO15, PURG,
IL12RB2, IGFL2, TAFA2, DOC2A, PIPOX, LEKR1, CLEC18B, TM4SF19, FOXP3, IQSEC3, LRAT, MORN3, GJC2, THBD, DEPP1, CFAP92, MYO1A, CD14, SERINC4, HYI, STS, GDPD2, TRPM1, NCAM1, BRSK2,
KCNE1, LINC03124, TRPV6, CXADR, TNNC1, LBX2, ODAD3, ARID5B, CNPY4, VGF, AGAP2, ARK2C, FAM50B, CLTRN, MCTP1, KCNJ15, LOXL2, NPDC1, TFAP2A, CCDC81, CMYA5, MR1, SPINK4, KLK2, PLAT,
ASPHD2, SYP, LRRC4B, ZNF22-AS1, TMEM125, FBXL9P, CAMKV, PLCZ1, TRIM73, ARMC3, C9orf153, PBX1, ENTHD1, TSKS, DTNA, HAPLN3, SCRN1, BEND6, EPB41L1, NXN, FMO4, FBN1, COL9A3, SNORA71B, CRLF1,
ASTN2, CAMK2A, DOCK3, CHGB, DSP, AQP9, COL12A1, CRYBG1, PAPPA2, SEC16B, UNC5CL, PRRG2, USHBP1, SOX13, PLEKHA6, ABHD1, ANKRD31, TMEM47, TCF7L1, SEMA3D, SLC5A10, SGCB, NFASC, RANBP3L, PI16,
SCN3B, PKD1L2, KLK7, ROBO1, MYRIP, SLC23A1, ABCG4, ATOH7, SPATA13, CLCN1, TMEM221, DNAH10, SMCR5, NFAM1, PALM2AKAP2, SRCIN1, APOD, HFM1, CCDC78, TERT, DHRS12, DYNLT2B, AMMECR1, RECK, LAT2
